Organism: Homo sapiens
Source: Enrichr library LINCS L1000 Chem Pert
Set type: genes differentially expressed after treatment with a drug or compound
Resource: https://clue.io/

Up-regulated or higher (98):
ABR, ACO2, ADH5, ALDH7A1, ALOX5AP, AP3B1, APOE, ARTN, ASGR2, ASRGL1, ATP6V0A2, AURKA, B9D2, BAX, BIRC5, BRD3OS, BTF3P11, C2CD5, CAPN10, CCND2, CDHR1, CHRDL1, CLEC4A, COPS7B, COPS8,
CPOX, CYP1A2, DAPK1, DBI, DCAF11, DDX4, DLEC1, DNAH3, DTX2, EI24, ENTREP3, FASTKD5, FRZB, GALR2, GOLGA2, GRIK1, H1-10, HAB1, HNRNPA3, HSPH1, HTR5A, HUNK, HUS1, IDUA, IGFBP1,
IL22RA1, ITGA4, ITGBL1, ITSN2, JUN, KCNN4, L1CAM, LILRB3, LSM14A, LY75, MARS1, NAXD, NEMP1, NEU2, NOTCH1, NPRL3, NPTN, NR0B1, NR0B2, ODR4, P4HA2, PGAM1, PKP3, PNP, PPFIBP2,
PPIA, PREPL, PRG4, PRPF4, PSMD10, PTMA, RPS6KB1, RSU1, RTCB, SLC27A3, SOS2, SRCAP, ST8SIA3, SYNRG, TAOK2, TBC1D1, TCF12, TCP11L1, TM4SF1, TOR1AIP1, WASHC4, ZNF821, ZNF83

Down-regulated or lower (71):
GABRR2, CD6, ATP5F1E, SSTR3, ACO2, RFX5, LINC01565, CDK10, NIPSNAP1, FBP2, CAPZB, GPR22, DIRAS3, AHNAK, HLA-DMA, CALM1, BBS4, DNPH1, POP4, HEMK1, SMNDC1, TSPAN4, HMGA2, FKBP4, CCL5,
ATP2A3, GLP2R, NPRL2, GTF3A, SIKE1, ARID5B, PTK2B, TNFRSF4, MTCL1, ABHD2, TCERG1, ALDOB, ECEL1, HACL2, CDKN1C, BRD4, HCG4, GATA3, BMP6, HCN2, PLXNA1, NOS3, DPY19L2P2, ATXN7L1, PCM1,
AIMP2, INTS15, EHMT1, EIF4E2, ARHGAP25, VPS72, SKIC2, GATA1, BCR, MACF1, LPGAT1, JADE2, BCAT1, MVB12B, SH3BP5, ACSL5, DDX19A, KNOP1, CYP1A1, CCNF, HOXA11

Set: CPC006 AGS 6H-tg101348-11.1
